SARS2
Homo sapiens, Harmonizome dataset CM4AI KOLF21J CRISPRi Gene Perturbation Atlas

seryl-tRNA synthetase 2, mitochondrial. This gene encodes the mitochondrial seryl-tRNA synthethase precursor, a member of the class II tRNA synthetase family. The mature enzyme catalyzes the ligation of Serine to tRNA(Ser) and participates in the biosynthesis of selenocysteinyl-tRNA(sec) in mitochondria. The enzyme contains an N-terminal tRNA binding domain and a core catalytic domain. It functions in a homodimeric form, which is stabilized by tRNA binding. This gene is regulated by a bidirectional promoter that also controls the expression of mitochondrial ribosomal protein S12. Both genes are within the critical interval for the autosomal dominant deafness locus DFNA4 and might be linked to this disease. Multiple transcript variants encoding different isoforms have been identified for this gene. [provided by RefSeq, Mar 2009] (NCBI Entrez Gene Database, 54938)

Set type: gene perturbation
Association: gene-gene perturbation associations by differential expression of gene A following perturbation of gene B
Measurement: gene expression by RNA-seq

Increased expression (245):
PLIN1, AIFM3, OR2J2, FAM90A1, CD300A, SP7, CA7, TDRD6, TMEM217, KLKB1, F2, S100A3, MUC5B, TKTL1, PLIN4, PRICKLE4, NANOS3, MUC1, MCEE, SLC35G6, PSD3, SOX18, HORMAD2, PEAR1, OR10A6,
RFX6, SLC37A2, ATOH1, HRG, NR2F2, UEVLD, ISLR2, DCST1, APOA5, IRX4, NEUROD2, CACNG3, GALNT5, CLNK, METTL21C, F7, ADH7, TRPC5OS, BMP5, GALR2, ASGR2, REM2, ABCA4, GPAT2, NWD2,
SGCA, SMCO3, CDCP2, SPMIP11, DUSP9, TAF9B, MYZAP, TTR, GRAP, MYL10, RASD2, LY6K, FAM228B, MLANA, SDR16C5, PLN, CCER2, PNMA6F, LINC02268, DAAM2-AS1, NOTCH2NLB, CIMAP1B, OR52P1, CIBAR2, IQCN,
SEPTIN12, CCN3, ERVW-1, TMEM119, PNPLA1, IL1R2, LBHD1, FPR1, USH1G, P2RY2, KLHL34, NYAP2, CARD16, CIMIP2B, CHRND, PI16, OR2Z1, PTPRG, EDAR, CCR8, CFAP45, TBX4, APOBEC1, ZAN, TFEC,
ZNF578, CKM, OLAH, CLIP4, RAB11FIP1, OR8A1, ZNF132, HAVCR1, KCNF1, TRIM55, DRD2, SERPINA5, VWA3A, KCNN4, PPP1R14D, SLC22A24, C8orf89, RICTOR, KLK4, WFDC8, BPIFB3, MR1, CNTF, CDC20B, POF1B,
EFCAB9, KLHL1, C11orf97, CRYBB3, CTAGE9, ANKRD63, NOX1, RTBDN, CHRNA6, RCE1, CCNI2, CFAP126, MYLK2, TYR, KCNA2, KCNA7, ADAM12, TTC24, STRC, EVI2A, GOLGA8N, OR52N2, TMPPE, LYPD5, APOBEC2,
ITGB7, AMN, ANKRD53, NTN5, TPTE2, VAV1, DLX2, DLX5, NT5C1B, GPR62, IDI2, NLRP14, TGM1, LAMP5, FGF10, CARNS1, NUTM2B, ADAM22, DBX2, GREM1, SASS6, GALNT15, SLX1A, TMEM45B, IFNE,
TMPRSS13, TMEM156, PSMA8, POTEF, TGM6, CCDC166, LRRC38, PPDPF, MRGBP, KCNK2, TIGIT, PCDHGB2, OR8H1, MYF6, HSF4, TSPAN32, CALML5, MMP10, FHIT, PYGL, HLA-F, WDTC1, MRPL48, TTC28, WDR93,
SHCBP1L, RASSF6, STK32C, RAD51, SYTL4, DPY19L1, GRK4, DDX43, PPP6R3, ZNF846, LDHC, ARGFX, SPMIP8, NRXN3, CHMP5, TRNAU1AP, PLCB2, RBFA, ELP1, NOS2, CFAP61, DPPA2, PRR11, NOS1AP, BBS2,
USP21, ASPM, OBSCN, COPA, SLC2A10, MARVELD3, CCNJL, TDRP, SAT1, KANK1, SLC37A4, MAP3K10, HINFP, CCDC33, HOMEZ, SH2D5, TMC6, PPP6C, STK10, TMEM167B

Decreased expression (97):
- ADHFE1 (alcohol dehydrogenase iron containing 1)
- NCDN (neurochondrin)
- PRDM2 (PR/SET domain 2)
- PNLDC1 (PARN like ribonuclease domain containing exonuclease 1)
- TSHR (thyroid stimulating hormone receptor)
- DEF6 (DEF6 guanine nucleotide exchange factor)
- HAPLN2 (hyaluronan and proteoglycan link protein 2)
- SPNS2 (SPNS lysolipid transporter 2, sphingosine-1-phosphate)
- AZU1 (azurocidin 1)
- IL32 (interleukin 32)
- LZTS2 (leucine zipper tumor suppressor 2)
- KCNH3 (potassium voltage-gated channel subfamily H member 3)
- SPTLC3 (serine palmitoyltransferase long chain base subunit 3)
- SLC39A10 (solute carrier family 39 member 10)
- CHPF2 (chondroitin polymerizing factor 2)
- BTLA (B and T lymphocyte associated)
- GABBR2 (gamma-aminobutyric acid type B receptor subunit 2)
- SLC25A41 (solute carrier family 25 member 41)
- LILRA6 (leukocyte immunoglobulin like receptor A6)
- CIITA (class II major histocompatibility complex transactivator)
- HMGCLL1 (3-hydroxy-3-methylglutaryl-CoA lyase like 1)
- PLCXD3 (phosphatidylinositol specific phospholipase C X domain containing 3)
- SENP3 (SUMO specific peptidase 3)
- PTPRQ (protein tyrosine phosphatase receptor type Q)
- NALCN (sodium leak channel, non-selective)
- AMBP (alpha-1-microglobulin/bikunin precursor)
- LONRF2 (LON peptidase N-terminal domain and ring finger 2)
- CD8B (CD8 subunit beta)
- BNIP3L (BCL2 interacting protein 3 like)
- C1QL3 (complement C1q like 3)
- SLC11A1 (solute carrier family 11 member 1)
- TREH (trehalase)
- TBXA2R (thromboxane A2 receptor)
- PCDHGA9 (protocadherin gamma subfamily A, 9)
- QARS1 (glutaminyl-tRNA synthetase 1)
- ITPRID1 (ITPR interacting domain containing 1)
- GADD45A (growth arrest and DNA damage inducible alpha)
- LRRC3 (leucine rich repeat containing 3)
- HNRNPA1 (heterogeneous nuclear ribonucleoprotein A1)
- UBXN11 (UBX domain protein 11)
- GLIPR1 (GLI pathogenesis related 1)
- OPTN (optineurin)
- C2orf72 (chromosome 2 open reading frame 72)
- LAMB1 (laminin subunit beta 1)
- DESI1 (desumoylating isopeptidase 1)
- AIDA (axin interactor, dorsalization associated)
- PDCD6 (programmed cell death 6)
- MSH6 (mutS homolog 6)
- GABRD (gamma-aminobutyric acid type A receptor subunit delta)
- WNT9B (Wnt family member 9B)
- ASIC2 (acid sensing ion channel subunit 2)
- CFAP52 (cilia and flagella associated protein 52)
- ALX1 (ALX homeobox 1)
- XKR3 (XK related 3)
- CCDC74B (coiled-coil domain containing 74B)
- SNN (stannin)
- IRF6 (interferon regulatory factor 6)
- EIF4H (eukaryotic translation initiation factor 4H)
- PGAP2 (post-GPI attachment to proteins 2)
- JAM2 (junctional adhesion molecule 2)
- PHF5A (PHD finger protein 5A)
- LSM1 (LSM1 homolog, mRNA degradation associated)
- MRPL30 (mitochondrial ribosomal protein L30)
- MEF2A (myocyte enhancer factor 2A)
- AP3S2 (adaptor related protein complex 3 subunit sigma 2)
- ZNF573 (zinc finger protein 573)
- LOXL2 (lysyl oxidase like 2)
- SSB (small RNA binding exonuclease protection factor La)
- MRPL1 (mitochondrial ribosomal protein L1)
- LOC107985101 (uncharacterized LOC107985101)
- HSPA9 (heat shock protein family A (Hsp70) member 9)
- AGPAT1 (1-acylglycerol-3-phosphate O-acyltransferase 1)
- NUDT17 (nudix hydrolase 17)
- DENND1C (DENN domain containing 1C)
- GRHL1 (grainyhead like transcription factor 1)
- TMA16 (translation machinery associated 16 homolog)
- BANK1 (B cell scaffold protein with ankyrin repeats 1)
- PLSCR1 (phospholipid scramblase 1)
- ZNF540 (zinc finger protein 540)
- JRK (Jrk helix-turn-helix protein)
- PUS3 (pseudouridine synthase 3)
- LETM2 (leucine zipper and EF-hand containing transmembrane protein 2)
- SLC43A3 (solute carrier family 43 member 3)
- TSPAN4 (tetraspanin 4)
- WDR41 (WD repeat domain 41)
- ZBED11 (zinc finger BED-type containing 11)
- TIMM17A (translocase of inner mitochondrial membrane 17A)
- ZMYND19 (zinc finger MYND-type containing 19)
- ZNF799 (zinc finger protein 799)
- RGL3 (ral guanine nucleotide dissociation stimulator like 3)
- DAZAP1 (DAZ associated protein 1)
- WDR6 (WD repeat domain 6)
- DSC2 (desmocollin 2)
- POLR1F (RNA polymerase I subunit F)
- RAD50 (RAD50 double strand break repair protein)
- RPL17 (ribosomal protein L17)
- TMEM208 (transmembrane protein 208)
